LJP009 HEPG2 24H-pyrazolanthrone-10
Homo sapiens, Enrichr library LINCS L1000 Chem Pert

Set type: genes differentially expressed after treatment with a drug or compound
Resource: https://clue.io/

Up-regulated or higher (40):
- PRNP (prion protein (Kanno blood group))
- PHGDH (phosphoglycerate dehydrogenase)
- UCHL1 (ubiquitin C-terminal hydrolase L1)
- CTSL (cathepsin L)
- PSPH (phosphoserine phosphatase)
- CILP (cartilage intermediate layer protein)
- HOPX (HOP homeobox)
- PSAT1 (phosphoserine aminotransferase 1)
- TMEM176A (transmembrane protein 176A)
- NEAT1 (nuclear paraspeckle assembly transcript 1)
- TXNRD1 (thioredoxin reductase 1)
- SLC7A11 (solute carrier family 7 member 11)
- TACSTD2 (tumor associated calcium signal transducer 2)
- LY96 (lymphocyte antigen 96)
- EVI2A (ecotropic viral integration site 2A)
- YARS1 (tyrosyl-tRNA synthetase 1)
- ICAM2 (intercellular adhesion molecule 2)
- PDGFRA (platelet derived growth factor receptor alpha)
- MT1M (metallothionein 1M)
- CBS (cystathionine beta-synthase)
- MAST2 (microtubule associated serine/threonine kinase 2)
- C1QA (complement C1q A chain)
- CPVL (carboxypeptidase vitellogenic like)
- FBP1 (fructose-bisphosphatase 1)
- TMEM176B (transmembrane protein 176B)
- SLC7A7 (solute carrier family 7 member 7)
- TSKU (tsukushi, small leucine rich proteoglycan)
- DAB2 (DAB adaptor protein 2)
- CXCL14 (C-X-C motif chemokine ligand 14)
- DDIT4 (DNA damage inducible transcript 4)
- BGN (biglycan)
- EIF4EBP1 (eukaryotic translation initiation factor 4E binding protein 1)
- ASNS (asparagine synthetase (glutamine-hydrolyzing))
- SLC7A1 (solute carrier family 7 member 1)
- KRT7 (keratin 7)
- PCK2 (phosphoenolpyruvate carboxykinase 2, mitochondrial)
- CD8A (CD8 subunit alpha)
- SPP1 (secreted phosphoprotein 1)
- KCTD12 (potassium channel tetramerization domain containing 12)
- MTHFD2 (methylenetetrahydrofolate dehydrogenase (NADP+ dependent) 2, methenyltetrahydrofolate cyclohydrolase)

Down-regulated or lower (21):
- AHNAK2 (AHNAK nucleoprotein 2)
- ANXA2 (annexin A2)
- CADM1 (cell adhesion molecule 1)
- CD24 (CD24 molecule)
- CDC20 (cell division cycle 20)
- CKB (creatine kinase B)
- CLU (clusterin)
- DNTT (DNA nucleotidylexotransferase)
- ENO1 (enolase 1)
- EZR (ezrin)
- GPM6B (glycoprotein M6B)
- H1-2 (H1.2 linker histone, cluster member)
- LTF (lactotransferrin)
- MSMB (microseminoprotein beta)
- NR4A2 (nuclear receptor subfamily 4 group A member 2)
- RHOB (ras homolog family member B)
- SORBS1 (sorbin and SH3 domain containing 1)
- STK39 (serine/threonine kinase 39)
- TMEM158 (transmembrane protein 158)
- TUBA1A (tubulin alpha 1a)
- TUBB4B (tubulin beta 4B class IVb)
